HSP90AB1
Homo sapiens, CM4AI KOLF21J CRISPRi Gene Perturbation Atlas, Harmonizome

Up-regulated genes (220):
ACADL, ACSM3, ADAM21, AIG1, AKR1C1, ALB, ALKAL1, ALS2, AMBP, ANGPT2, ANGPTL3, ANGPTL7, APLNR, APOF, ARL13A, ASAH2, BBX, BSX, BTG4, C1orf53, C1QTNF1, C9orf43, CABCOCO1, CACNA1S, CACNG2,
CAMK1G, CASQ1, CBR3, CCDC9B, CD68, CEBPE, CELA2A, CFB, CNTN2, CNTN6, CPO, CRB1, CRX, CRYBB3, CSDC2, CTNNA3, CXCL14, CXCL16, CXCR5, CYP4A22, DAPK2, DBH, DEFB131B, DES, DHRS11,
DLX3, DMP1, DNAJC5G, DRICH1, DSPP, DUSP13B, DUSP8, EFCAB12, EFCAB3, EGR2, ENO3, EPHB3, ERAP2, FAM9B, FES, FIS1, FNDC1, FOSB, FOXP2, FOXP3, GARIN1B, GATA4, GJB5, GNAT3, GNG8,
GPR150, GPR37, GUCY2F, H4C12, HCRT, HEPACAM, HSD17B13, HSP90AA1, HSPB6, HYDIN, IGIP, IL17D, IL1A, INPP5J, ISLR2, ISM2, ITGB7, ITGBL1, ITPRIPL2, KCNA2, KCNA5, KCNH3, KCNRG, KCTD4, KLB,
KRABD2, KRT86, LCMT1, LFNG, LOC124902436, LONRF2, LRRC37A, LRRC38, LRRC43, LRRC74B, LY6L, MAFA, MC1R, MED29, MRPS11, MST1, MTARC2, MYEOV, MYO1E, NFX1, NIPAL4, NLRP6, NMB, NOX3, NOXO1,
NPIPB9, NPR3, NSMCE1, NUTM2B, NUTM2D, ODF1, OIT3, OPCML, OR13G1, OR52H1, ORM2, OSBPL7, PABIR2, PADI4, PARP15, PCDHGA9, PCP4L1, PDZD4, PFN4, PHOSPHO2, PIK3R6, PLB1, PNMA6F, POLG, PPID,
PRKAA1, PSPN, PTGDR, PTGDR2, PTGER4, PTH1R, PXT1, RASSF10, RASSF6, RHCE, RILPL2, RNF130, RNF222, RRAD, RTL5, SAMD7, SASH3, SCARF1, SCML2, SEPTIN12, SEPTIN6, SH3GLB2, SHISA8, SIRPG, SLC16A4,
SLC22A7, SLC25A45, SLC26A1, SLC30A10, SLC30A7, SLC31A2, SLC36A2, SLC38A3, SLC39A12, SLC45A4, SLC5A11, SLC6A2, SLC9C2, SLX1A, SMKR1, SPAAR, SPATA32, SPDYE2B, SPINT4, STC2, TAF9B, TAS1R1, TCEA3, TMEM150B, TMEM204,
TMEM40, TMTC3, TNFRSF10A, TNFSF4, TP53BP2, TYW5, UCP2, UMODL1, UNC45B, VCAN, VSTM2L, WDR11, XPNPEP2, XPNPEP3, ZAN, ZIC4, ZNF551, ZNF780A, ZNF830, ZNF84
